Organism: Homo sapiens
Source: Harmonizome dataset CMAP Signatures of Differentially Expressed Genes for Small Molecules
Set type: small molecule perturbation
Association: gene-small molecule associations by differential expression of gene following small molecule perturbation
Measurement: gene expression by microarray

Increased expression (100):
- AAMDC (adipogenesis associated Mth938 domain containing)
- ABHD8 (abhydrolase domain containing 8)
- ACP6 (acid phosphatase 6, lysophosphatidic)
- ACSL6 (acyl-CoA synthetase long chain family member 6)
- ADGRL2 (adhesion G protein-coupled receptor L2)
- AGFG2 (ArfGAP with FG repeats 2)
- AMIGO2 (adhesion molecule with Ig like domain 2)
- ANG (angiogenin)
- ARG2 (arginase 2)
- ARL4C (ARF like GTPase 4C)
- ARMC9 (armadillo repeat containing 9)
- ATP1B1 (ATPase Na+/K+ transporting subunit beta 1)
- ATP6V1G2 (ATPase H+ transporting V1 subunit G2)
- B4GALT4 (beta-1,4-galactosyltransferase 4)
- BIK (BCL2 interacting killer)
- BORCS6 (BLOC-1 related complex subunit 6)
- CACNB1 (calcium voltage-gated channel auxiliary subunit beta 1)
- CACNB3 (calcium voltage-gated channel auxiliary subunit beta 3)
- CD59 (CD59 molecule (CD59 blood group))
- CDKN1C (cyclin dependent kinase inhibitor 1C)
- CDS1 (CDP-diacylglycerol synthase 1)
- CEP70 (centrosomal protein 70)
- CPM (carboxypeptidase M)
- CREB3 (cAMP responsive element binding protein 3)
- CREB3L1 (cAMP responsive element binding protein 3 like 1)
- CYRIA (CYFIP related Rac1 interactor A)
- DDAH2 (DDAH family member 2, ADMA-independent)
- DNAJB4 (DnaJ heat shock protein family (Hsp40) member B4)
- DNAJC6 (DnaJ heat shock protein family (Hsp40) member C6)
- DOCK4 (dedicator of cytokinesis 4)
- DSP (desmoplakin)
- DUSP4 (dual specificity phosphatase 4)
- EFNA4 (ephrin A4)
- EPAS1 (endothelial PAS domain protein 1)
- F11R (F11 receptor)
- FOXD1 (forkhead box D1)
- GCH1 (GTP cyclohydrolase 1)
- GIPR (gastric inhibitory polypeptide receptor)
- GLRA2 (glycine receptor alpha 2)
- GMPR (guanosine monophosphate reductase)
- GSN (gelsolin)
- ITGAM (integrin subunit alpha M)
- KCNJ13 (potassium inwardly rectifying channel subfamily J member 13)
- KCTD20 (potassium channel tetramerization domain containing 20)
- KIF5C (kinesin family member 5C)
- LPAR6 (lysophosphatidic acid receptor 6)
- MAMLD1 (mastermind like domain containing 1)
- MAN1A1 (mannosidase alpha class 1A member 1)
- MARCKS (myristoylated alanine rich protein kinase C substrate)
- MBNL2 (muscleblind like splicing regulator 2)
- MEF2C (myocyte enhancer factor 2C)
- MPZL1 (myelin protein zero like 1)
- MTSS1 (MTSS I-BAR domain containing 1)
- MTUS1 (microtubule associated scaffold protein 1)
- MVP (major vault protein)
- MYBL1 (MYB proto-oncogene like 1)
- NCAM1 (neural cell adhesion molecule 1)
- NDNF (neuron derived neurotrophic factor)
- PAPSS2 (3'-phosphoadenosine 5'-phosphosulfate synthase 2)
- PBXIP1 (PBX homeobox interacting protein 1)
- PCDH9 (protocadherin 9)
- PCNX2 (pecanex 2)
- PDE4DIP (phosphodiesterase 4D interacting protein)
- PDLIM5 (PDZ and LIM domain 5)
- PFN2 (profilin 2)
- PHTF2 (putative homeodomain transcription factor 2)
- PKIG (cAMP-dependent protein kinase inhibitor gamma)
- PLEKHA5 (pleckstrin homology domain containing A5)
- PLEKHF1 (pleckstrin homology and FYVE domain containing 1)
- PLS1 (plastin 1)
- PMS2P3 (PMS1 homolog 2, mismatch repair system component pseudogene 3)
- POGLUT2 (protein O-glucosyltransferase 2)
- POU4F1 (POU class 4 homeobox 1)
- PRKAR2B (protein kinase cAMP-dependent type II regulatory subunit beta)
- RAB11FIP5 (RAB11 family interacting protein 5)
- RAB26 (RAB26, member RAS oncogene family)
- RGL1 (ral guanine nucleotide dissociation stimulator like 1)
- RIMS3 (regulating synaptic membrane exocytosis 3)
- RNASE4 (ribonuclease A family member 4)
- RPGRIP1L (RPGRIP1 like)
- SCML1 (Scm polycomb group protein like 1)
- SGCE (sarcoglycan epsilon)
- SGMS1 (sphingomyelin synthase 1)
- SPRR2B (small proline rich protein 2B)
- ST3GAL5 (ST3 beta-galactoside alpha-2,3-sialyltransferase 5)
- STON1 (stonin 1)
- STXBP1 (syntaxin binding protein 1)
- TCF7L2 (transcription factor 7 like 2)
- TESK1 (testis associated actin remodelling kinase 1)
- TNFRSF11B (TNF receptor superfamily member 11b)
- TPST1 (tyrosylprotein sulfotransferase 1)
- TRPS1 (transcriptional repressor GATA binding 1)
- TSPAN13 (tetraspanin 13)
- TUBB2A (tubulin beta 2A class IIa)
- TUFT1 (tuftelin 1)
- ULBP2 (UL16 binding protein 2)
- USP6NL (USP6 N-terminal like)
- WDR19 (WD repeat domain 19)
- WIPI1 (WD repeat domain, phosphoinositide interacting 1)
- ZNF174 (zinc finger protein 174)

Decreased expression (100):
- ACAD10 (acyl-CoA dehydrogenase family member 10)
- ADGB (androglobin)
- ANKRD40 (ankyrin repeat domain 40)
- ANKRD55 (ankyrin repeat domain 55)
- AP5S1 (adaptor related protein complex 5 subunit sigma 1)
- ARG1 (arginase 1)
- BAHCC1 (BAH domain and coiled-coil containing 1)
- C8A (complement C8 alpha chain)
- CCL2 (C-C motif chemokine ligand 2)
- CCRL2 (C-C motif chemokine receptor like 2)
- CEBPE (CCAAT enhancer binding protein epsilon)
- CHKB (choline kinase beta)
- CHRNA10 (cholinergic receptor nicotinic alpha 10 subunit)
- CLCF1 (cardiotrophin like cytokine factor 1)
- COL4A2 (collagen type IV alpha 2 chain)
- COQ7 (coenzyme Q7, hydroxylase)
- CYP20A1 (cytochrome P450 family 20 subfamily A member 1)
- DDX43 (DEAD-box helicase 43)
- DPEP2 (dipeptidase 2)
- ECHDC2 (enoyl-CoA hydratase domain containing 2)
- ECSIT (ECSIT signaling integrator)
- ELOA2 (elongin A2)
- ENO3 (enolase 3)
- EOGT (EGF domain specific O-linked N-acetylglucosamine transferase)
- ERCC6 (ERCC excision repair 6, chromatin remodeling factor)
- FAAP100 (FA core complex associated protein 100)
- FANCC (FA complementation group C)
- FBRS (fibrosin)
- FBXL2 (F-box and leucine rich repeat protein 2)
- FGR (FGR proto-oncogene, Src family tyrosine kinase)
- FLT4 (fms related receptor tyrosine kinase 4)
- FRS3 (fibroblast growth factor receptor substrate 3)
- GRAMD1B (GRAM domain containing 1B)
- H2AC13 (H2A clustered histone 13)
- H2AC14 (H2A clustered histone 14)
- H2BC10 (H2B clustered histone 10)
- HCFC1 (host cell factor C1)
- HSPA1L (heat shock protein family A (Hsp70) member 1 like)
- IFNA14 (interferon alpha 14)
- IL17RA (interleukin 17 receptor A)
- IL1R2 (interleukin 1 receptor type 2)
- IL1RAPL2 (interleukin 1 receptor accessory protein like 2)
- IRF7 (interferon regulatory factor 7)
- ITFG2 (integrin alpha FG-GAP repeat containing 2)
- JMJD4 (jumonji domain containing 4)
- KCNMB1 (potassium calcium-activated channel subfamily M regulatory beta subunit 1)
- KEAP1 (kelch like ECH associated protein 1)
- KLHL21 (kelch like family member 21)
- LANCL2 (LanC like glutathione S-transferase 2)
- LILRB4 (leukocyte immunoglobulin like receptor B4)
- LTB (lymphotoxin beta)
- LY6D (lymphocyte antigen 6 family member D)
- MEPCE (methylphosphate capping enzyme)
- METTL1 (methyltransferase 1, tRNA methylguanosine)
- MFSD11 (major facilitator superfamily domain containing 11)
- MILR1 (mast cell immunoglobulin like receptor 1)
- N4BP2L2-IT2 (N4BPL2 intronic transcript 2)
- NFKBIA (NFKB inhibitor alpha)
- NOCT (nocturnin)
- NSD1 (nuclear receptor binding SET domain protein 1)
- NXF2 (nuclear RNA export factor 2)
- OCLN (occludin)
- PEF1 (penta-EF-hand domain containing 1)
- PKD1L1-AS1 (PKD1L1 antisense RNA 1)
- PPRC1 (PPARG related coactivator 1)
- PRF1 (perforin 1)
- PRR4 (proline rich 4)
- PTPN7 (protein tyrosine phosphatase non-receptor type 7)
- RBFOX1 (RNA binding fox-1 homolog 1)
- RNASEL (ribonuclease L)
- RNF122 (ring finger protein 122)
- SARS2 (seryl-tRNA synthetase 2, mitochondrial)
- SIK1 (salt inducible kinase 1)
- SLC9A8 (solute carrier family 9 member A8)
- SMYD5 (SMYD family member 5)
- SRD5A3 (steroid 5 alpha-reductase 3)
- STAT5A (signal transducer and activator of transcription 5A)
- SYTL2 (synaptotagmin like 2)
- TAOK1 (TAO kinase 1)
- TARP (TCR gamma alternate reading frame protein)
- TASL (TLR adaptor interacting with endolysosomal SLC15A4)
- TBXAS1 (thromboxane A synthase 1)
- TERT (telomerase reverse transcriptase)
- THBS4 (thrombospondin 4)
- TMED1 (transmembrane p24 trafficking protein 1)
- TMEM53 (transmembrane protein 53)
- TPM3 (tropomyosin 3)
- TRPM2 (transient receptor potential cation channel subfamily M member 2)
- TRPV6 (transient receptor potential cation channel subfamily V member 6)
- UNC93B1 (unc-93B1 regulator of TLR signaling)
- UPB1 (beta-ureidopropionase 1)
- WDR6 (WD repeat domain 6)
- WNT10B (Wnt family member 10B)
- XKR8 (XK related 8)
- YJU2 (YJU2 splicing factor homolog)
- ZBED1 (zinc finger BED-type containing 1)
- ZCWPW1 (zinc finger CW-type and PWWP domain containing 1)
- ZNF408 (zinc finger protein 408)
- ZNF428 (zinc finger protein 428)
- ZNF76 (zinc finger protein 76)

Gene set: valproic acid-2669
